Gene set: PBX1
Organism: Homo sapiens
Source: Harmonizome dataset CM4AI KOLF21J CRISPRi Gene Perturbation Atlas
Set type: gene perturbation
Association: gene-gene perturbation associations by differential expression of gene A following perturbation of gene B
Measurement: gene expression by RNA-seq
pre-B-cell leukemia homeobox 1. This gene encodes a nuclear protein that belongs to the PBX homeobox family of transcriptional factors. Studies in mice suggest that this gene may be involved in the regulation of osteogenesis, and required for skeletal patterning and programming. A chromosomal translocation, t(1;19) involving this gene and TCF3/E2A gene, is associated with pre-B-cell acute lymphoblastic leukemia. The resulting fusion protein, in which the DNA binding domain of E2A is replaced by the DNA binding domain of this protein, transforms cells by constitutively activating transcription of genes regulated by the PBX protein family. Alternatively spliced transcript variants encoding different isoforms have been found for this gene. [provided by RefSeq, Mar 2011] (NCBI Entrez Gene Database, 5087)

Increased expression (228):
SLC25A34, GET4, AMPD1, DISP2, SPINK1, TNFRSF6B, NGEF, SH2D4B, POTEI, IQCJ, KCNJ11, TRPM1, SVOP, NPY, CD80, HLA-DPA1, STRC, SLC17A6, TNMD, NPIPA5, LRRIQ4, SLC22A14, FAM3D, MPL, VXN,
IGFL3, CD96, MMS22L, SLC5A4, PRSS41, AKR1C2, NKAPL, USP26, CABP4, ZSCAN5B, MC4R, SLC5A7, SSTR5, MYOM2, SSU72L3, ANKRD34A, C3orf22, PCDH8, CACNG1, RGPD3, CRYGN, B3GNT8, DIRAS3, GABRA1, GLYAT,
DPEP2, RIMBP2, OR10A3, MTTP, BRICD5, OLIG1, NFAM1, OLFM4, MYOM3, LY6S, CAPN9, STMN4, KRT81, LMNTD1, ADRB1, WDR64, ASB4, SPATA25, MAGIX, TBX10, KY, GBP6, CIMIP7, LRRC8C-DT, C1orf232,
PRRT1B, H2AC20, LHFPL7, IHO1, CHCT1, SELE, HAO2, TRPA1, OSTN, AKR1D1, MAGEB3, LGALS7B, LRTM3, C5orf52, ACTL8, ATP13A4, PRB1, TAS2R3, GOSR1, AXDND1, CATSPER4, HNF1B, PXDC1, HAL, SHC4,
NR0B1, SORL1, KLRF1, PGC, TLR6, KCNAB3, GOLGA2, PRSS57, LCN1, LAIR1, MAB21L3, GRIN3A, PLA1A, SFRP5, CTXN2, ITGB3, SCML4, LGALS14, AQP8, MAGEB17, FCN3, KRT15, GP1BA, LRRC43, CCL27,
KCNK7, C11orf96, ARL13A, AMN, SMIM17, MSMP, ESPNL, TM4SF19, DRC1, TMEM255A, ZPBP, GOLGA8K, PHACTR3, NKX6-2, ORM2, SH2D1B, GFRAL, PDCD1LG2, GSTA1, B4GALNT1, SYNGR4, OTOP3, ADGRD1, IBSP, SIDT1,
VTCN1, TNFSF4, CHRM1, SDSL, NLRP6, KIF19, IL18R1, XCR1, MYOZ2, TDO2, PADI3, ANGPTL6, CACNG3, SPACA7, VPREB3, EMCN, PADI1, FOLH1, ABRA, MPO, AMER3, EBI3, CARNS1, DCST2, ADGRF4,
SLITRK2, MMP13, KANK1, DCLK2, AIFM2, DAPK1, CDK14, TARS3, BRD10, SHC2, PCDHGA6, SLC39A4, BDKRB2, PPP2R5A, PRKAR2A, LDOC1, BBC3, HNRNPH1, IGSF21, IFT70A, WDR43, HEXIM1, RGS7, TRAF3IP2, ZNF746,
LRRC19, RBM20, MAPT, LENG9, HSPA1A, TRIM2, NOMO1, RNF208, RPRD2, BCL10, PRKCQ, DHRSX, NSMCE2, RAB9A, FCGRT, FKBP7, TRIO, MTOR, EDEM2, TMEM9, BOLA1, HDHD3, COPA, SDCCAG8, ZNF324,
PEX11G, PACC1, SPATA33

Decreased expression (108):
PBX1, CYP27B1, FAM86B2, PRSS27, HFE, C1QTNF3, ABRAXAS2, WLS, TMEM100, GCKR, TIMCC, TTC6, INSYN1, SPAG8, RPL37, TPH1, ALDH1A2, CCDC63, CARD14, CRYAB, CFAP91, RNF227, TAMALIN, ZNF70, PCDHGA9,
YIPF7, LDB3, SPRR2F, PPM1K, RBM46, GHRHR, FAM43B, SLC35D3, MMRN2, PCDHGB7, FAT2, LMOD3, RPS23, NPFFR1, CNBD2, FHL3, HCRT, TMEM132D, ACTR3C, MEIS2, SLITRK4, CXCR5, EPHA5, LAG3, SMG6,
IRS2, LAD1, PPAN, FTCD, HERC6, OSTC, COX5A, PANX1, NDUFA6, SCAF1, DCLK1, PRLR, AIMP1, ZNF571, CCT4, L3MBTL4, CXorf38, DAZAP1, POLR2G, BRAT1, ADAM17, TINCR, KCNQ4, DPP8, RAB3IL1,
METTL1, CD101, ZNF732, WDR81, SDC1, KLHL21, FDFT1, PHOSPHO2-KLHL23, FOXP1, SMIM8, MED13, MTFR1L, MUS81, PSTK, DNPH1, ZNF770, IRF2BP2, FLOT2, NPHP4, ZNF12, CD247, ARHGEF19, ABHD13, PABPC1L, A2ML1,
COA6, ASXL2, DDX54, MSRB2, HMGN5, FAIM, CMKLR2, ZSWIM1
